# estradiol-4465

Organism: Homo sapiens
Source: Harmonizome dataset CMAP Signatures of Differentially Expressed Genes for Small Molecules
Set type: small molecule perturbation
Association: gene-small molecule associations by differential expression of gene following small molecule perturbation
Measurement: gene expression by microarray

Increased expression (100):
LRP4, KRT86, SZT2, LRP12, LY6D, LYVE1, CD53, CACFD1, ARHGEF15, CDKN2B, GNAQ, AGFG1, PTCRA, GLYAT, PLA2R1, COPE, RAB31, PDCD4, CHRDL1, KMO, TTC12, SYNDIG1, FCGR2C, PFKFB2, PTGER4,
PTPRN2, CYP2C9, PTGS2, XIST, PLEKHG3, FLRT2, FKBP10, KIR2DL5A, ID4, LRRC37A4P, ANKRD12, H4C6, FAS, TMEFF1, POU4F2, LRP6, TBC1D2, PSTPIP2, SLC35D1, ACTC1, PALM, JADE2, DGKE, JAK3, MC1R,
MCF2L, KIR2DS1, TGFB1, OSGIN1, KIAA0232, HOXC4, CDC25C, SNN, CHI3L2, PTCH1, ZMYND11, RFPL2, DCAF1, SCN11A, APAF1, ABCD1, CASQ1, LRRFIP1, PRIM2, ZNF783, ZNF343, BCL2, INPP4A, TGM2, DNAJB5,
PGGHG, PDE4DIP, UST, NEAT1, NPIPB3, ICAM4, ADRA1D, OAS1, INSL4, FRMD8, ABCA1, NCAPH2, PRSS53, NPTX2, CCNK, TINF2, HECW1, ARNT, SCAND2P, ETS1, ZIC3, RPS6KB1, ETV1, NXPH3, CACNG4

Decreased expression (93):
- CIDEB (cell death inducing DFFA like effector b)
- SLC5A5 (solute carrier family 5 member 5)
- SULT4A1 (sulfotransferase family 4A member 1)
- EDAR (ectodysplasin A receptor)
- ZNF214 (zinc finger protein 214)
- H1-3 (H1.3 linker histone, cluster member)
- IL36RN (interleukin 36 receptor antagonist)
- BCAS1 (brain enriched myelin associated protein 1)
- ZNF222 (zinc finger protein 222)
- TFAP4 (transcription factor AP-4)
- ADAMTS20 (ADAM metallopeptidase with thrombospondin type 1 motif 20)
- SPTBN2 (spectrin beta, non-erythrocytic 2)
- NAG18
- MYOZ3 (myozenin 3)
- HHLA1 (HHLA1 neighbor of OC90)
- OR2F1 (olfactory receptor family 2 subfamily F member 1)
- TAOK1 (TAO kinase 1)
- TNFSF9 (TNF superfamily member 9)
- CLIC3 (CLIC family member 3)
- SCD5 (stearoyl-CoA desaturase 5)
- C8B (complement C8 beta chain)
- SPATA2L (spermatogenesis associated 2 like)
- LAMC3 (laminin subunit gamma 3)
- DPY19L1P1 (DPY19L1 pseudogene 1)
- ITGA8 (integrin subunit alpha 8)
- ABCC2 (ATP binding cassette subfamily C member 2)
- BTNL3 (butyrophilin like 3)
- MINDY1 (MINDY lysine 48 deubiquitinase 1)
- FKBP5 (FKBP prolyl isomerase 5)
- KCNMB4 (potassium calcium-activated channel subfamily M regulatory beta subunit 4)
- KLHL29 (kelch like family member 29)
- CD79B (CD79b molecule)
- CRMP1 (collapsin response mediator protein 1)
- TCP10L3 (t-complex 10 like 3 (pseudogene))
- KRT32 (keratin 32)
- ZNF428 (zinc finger protein 428)
- HAMP (hepcidin antimicrobial peptide)
- MEFV (MEFV innate immunity regulator, pyrin)
- CNGB3 (cyclic nucleotide gated channel subunit beta 3)
- SERPINI2 (serpin family I member 2)
- GLRA1 (glycine receptor alpha 1)
- MLC1 (modulator of VRAC current 1)
- INPP5J (inositol polyphosphate-5-phosphatase J)
- SMO (smoothened, frizzled class receptor)
- MGAT5 (alpha-1,6-mannosylglycoprotein 6-beta-N-acetylglucosaminyltransferase)
- PICK1 (protein interacting with PRKCA 1)
- ZNF219 (zinc finger protein 219)
- LIME1 (Lck interacting transmembrane adaptor 1)
- H2BC17 (H2B clustered histone 17)
- GOLGA6A (golgin A6 family member A)
- MFAP2 (microfibril associated protein 2)
- KLHL25 (kelch like family member 25)
- FKRP (fukutin related protein)
- DDN (dendrin)
- ADAMTS12 (ADAM metallopeptidase with thrombospondin type 1 motif 12)
- C1QB (complement C1q B chain)
- GUCY1B2 (guanylate cyclase 1 soluble subunit beta 2 (pseudogene))
- THRB (thyroid hormone receptor beta)
- ANKRD2 (ankyrin repeat domain 2)
- SCGB2A2 (secretoglobin family 2A member 2)
- DNAH17 (dynein axonemal heavy chain 17)
- KCNN1 (potassium calcium-activated channel subfamily N member 1)
- ZNF234 (zinc finger protein 234)
- FBXW4P1 (F-box and WD repeat domain containing 4 pseudogene 1)
- CERS4 (ceramide synthase 4)
- OR2B6 (olfactory receptor family 2 subfamily B member 6)
- DDX6 (DEAD-box helicase 6)
- H2AC15 (H2A clustered histone 15)
- PDE6C (phosphodiesterase 6C)
- SLC68A1 (solute carrier family 68 member 1)
- IL1RAPL2 (interleukin 1 receptor accessory protein like 2)
- MYOZ1 (myozenin 1)
- SLC2A9 (solute carrier family 2 member 9)
- HAL (histidine ammonia-lyase)
- ITIH2 (inter-alpha-trypsin inhibitor heavy chain 2)
- HDAC7 (histone deacetylase 7)
- MAP3K7CL (MAP3K7 C-terminal like)
- WDR62 (WD repeat domain 62)
- CFAP45 (cilia and flagella associated protein 45)
- MDM4 (MDM4 regulator of p53)
- NIPAL2 (NIPA like domain containing 2)
- ARPIN (actin related protein 2/3 complex inhibitor)
- ADAMTS5 (ADAM metallopeptidase with thrombospondin type 1 motif 5)
- KRT9 (keratin 9)
- A4GALT (alpha 1,4-galactosyltransferase (P1PK blood group))
- PODXL2 (podocalyxin like 2)
- CHRNA10 (cholinergic receptor nicotinic alpha 10 subunit)
- SLC9A5 (solute carrier family 9 member A5)
- XAF1 (XIAP associated factor 1)
- VASH1 (vasohibin 1)
- LYRM9 (LYR motif containing 9)
- IFT54 (intraflagellar transport 54)
- UPK3B (uroplakin 3B)
